Organism: Mus musculus
Source: Enrichr library TF Perturbations Followed by Expression
Set type: genes differentially expressed after knockdown, knockout, mutation or overexpression of the named gene
Resource: http://www.ncbi.nlm.nih.gov/geo/

Up-regulated or higher (249):
Srp9, Zbed6, Gch1, Msrb1, Haus8, Caap1, Dync1i1, Birc2, Med9, Blnk, Taf7, Echs1, Nup88, Itga9, Rs1, Polr1f, Ring1, Nenf, Nnmt, Chd3, Zscan5b, Plekhg2, Mvb12a, Gtf2e1, Vps18,
Acbd5, Saxo4, Chd4, Kcnj13, SERF1A, Ankle2, Dhcr7, Rlf, Cux1, Eri1, Lyzl4, Nsa2, Kcna3, Tsix, Mrps10, Poc1a, Thap3, C2, Trpc4ap, Fam174b, Fam227a, Srsf5, Esm1, Pprc1, Mmp8,
Bspry, Bdh1, Muc2, Slc15a3, Igll1, Nkx2-6, Vps39, Gtf2h3, Prep, Glcci1, Il9r, Nhp2, Pitx1, Dolpp1, Serpinb2, Tpo, Map2k1, Fpgs, Sumo3, Omg, Nt5c2, P3h1, Zswim3, Rexo1, Taf6,
Prdm9, Limd2, Atl2, Pecr, Kars1, Vps50, Btrc, Dtx3, Rfpl4, Ndufa8, Slain2, Grik3, Pla1a, Gab1, Slc1a7, Rad1, Rassf3, Hoxa5, Ago2, Gcsam, Foxk2, Odf1, Asgr2, Ephb6, Nap1l5,
Mcub, Lrpap1, Rad51d, Zgpat, Cd24a, Tmem263, Pxt1, Calml3, Trrap, Tmem216, Dpp7, Egln2, Ptpn3, Mettl5, Sorbs1, Dynlt5, Cdan1, Ebp, Ctbp1, Rbm20, Erh, Hoxc13, Fkbp14, Atic, Arhgdig,
Trex2, Asic2, Dpm2, H1f8, Gatm, Clec7a, Thsd1, Scn11a, Grin2a, Csrp1, Pcdh9, Rsad1, Celsr1, Slc44a4, Tubgcp2, Mrpl10, Alg3, Derl3, Dmxl2, Pstk, Pdxk, Zdhhc14, Chn1, Slx9, Bpnt1,
Ppp1r37, Ifng, Slc8b1, Iyd, Zbtb8a, Sema7a, Tmco5b, Hdac7, Gfer, Trpm6, Arfgap1, Rgs16, Cirsr, Chek2, Adat2, MARC2, Trim16, Haus1, Casp8ap2, Scrg1, Trmt5, Tmprss5, Nr1i3, Nr0b1, Cxxc1,
Slc38a1, Plekho1, Mtcp1, Sh2d1a, Tnfrsf13c, Agap3, Gabarapl1, Tax1bp3, Ndufa9, Chd1l, Hspa8, Hnrnph1, Ncoa1, Mrpl1, Tada3, Ahi1, Eef2, Abhd2, Spcs3, Oc90, Rnf150, Gapdh, Rheb, Timm9, Ppp1r7,
Isl2, Hivep3, Bag3, Cops9, Rgs14, Hnrnpa0, Klrg1, Plekhh2, Cdkn2b, Pbdc1, Unc5b, Limd1, Gnaz, Coa5, Tmem147, Prmt5, Hpgds, Tspan1, Phgr1, Klhl2, Bcam, Mrgbp, Gsta4, Rnf139, Klf15,
Pram1, Arf3, Tatdn3, Spry4, Rpia, Galntl5, Rce1, Fzd2, Mapre1, Spint2, Pomp, Rhoj, Cox14, Fkbp4, Zc3h8, Tep1, Ccl5, Prps1, Myh11, Kcnk4, Phlpp1, Rpl9, Sp3, Parp2

Down-regulated or lower (244):
Abcd4, Acrbp, ACSM2A, Actn2, Adamdec1, Ambp, Ampd2, Anapc2, Ankrd6, Anxa9, Apof, Arhgap4, Arid3a, Atoh7, Aurka, B3gat3, B4galt4, Babam2, Bhlhe40, Bola2, Brox, C1qa, C3, Cacybp, Calcb,
Casp12, Catsperz, Ccdc89, Ccnl2, Ccpg1, Cd163, Cd276, Cdc37, Cebpa, Cgn, Cibar1, Clec2d, Cltb, Cntnap1, Col4a6, Cop1, Cops7b, Cpne1, Cpox, Cpt1a, Cpt2, Crlf1, Crppa, Cstf2t, Ctsw,
Cul9, Cyb5r4, Ahrr, Cysltr1, Dct, Defb1, Dhrs3, Diablo, Dll1, Dnph1, Dock11, Dsn1, Dtx1, Dyrk1a, Efcab3, Emc9, Eme2, Eno1, Epx, Ergic1, Ermap, Espn, Fadd, Fam50a, Fbxl2,
Fgd2, Fgf18, Fgfrl1, Fhl5, Fnbp1, Foxo1, Fus, Gabpb2, Gabrr2, Gas1, Gdf15, Gng12, Gpank1, Gps2, Gpx2, Gramd1a, Grk1, Gsto1, Hadha, Hal, Hilpda, Hook2, Hoxa9, Hsf2bp, Id1,
Il13ra2, Ino80b, Itga2b, Itgbl1, Kcnj1, Kcnmb2, Kif1a, Klf1, Kprp, Lama1, Lcat, Lcmt2, Lcp2, Ldhd, Leap2, Lhcgr, Llgl1, Lman1l, Lrrc14, Man2b1, Mapk8, Med23, Med30, Mfng, Mid1ip1,
Mlxipl, Pfn2, Mpl, Mrpl36, Mt3, Mybpc3, Naf1, Ncmap, Nebl, Nek3, Nkx2-5, Nkx3-1, Nme3, Arc, Npc1, Nppc, Nr1h4, Nrn1, Nubp2, Nudt2, Oca2, Otp, Pals1, Pam, Pex13,
Pgghg, Pgpep1, Pim1, Pip4p1, Pla2g2c, Plch1, Plin4, Plod2, Plpbp, Pnoc, Ppid, Praf2, Pramel13, Preb, Prkcq, Prph2, Prrx2, Ptpro, Rab18, Rad9a, Rai1, Ramp3, Ranbp9, Rbms1, Rcan3,
Rcc1, Recql4, Reep4, Rgcc, Rgs1, Rhcg, Rmdn1, RNU7-1, Rpl21, Rpl22, Rsph1, Rtkn2, S100a6, Sec61g, Selenof, Selplg, Sertad1, Slc16a7, Slc34a2, Sat2, Slc8a1, Smyd2, Snai2, Sp1, Stxbp2,
Styxl1, Svep1, Swsap1, Tbc1d9b, Tbk1, Tcaf2, Tef, Tent4b, Tktl1, Tmem176b, Tmem245, Tmpo, Tpgs1, Tpte, Triap1, Trim21, Trim69, Trub2, Tsga13, Tssk3, Tubb6, Txk, Ube2a, Ube2d1, Ube2d3,
Ufm1, Upp1, Vit, Vrk3, Vta1, Wdr45b, Wdr83, Wnt7b, Yif1b, Ythdf1, Zap70, Zbtb49, Zbtb7b, Zcchc10, Zcchc17, Zdhhc13, Zfp69, Zmynd10, Znrf1

Gene set: POU2AF1 OE MOUSE GSE12421 CREEDSID GENE 2313
Study: GSE12421
